Set: CPC006 SW620 6H-rho kinase inhibitor iii [rockout]-10.0
Species: Homo sapiens
Database: Enrichr library LINCS L1000 Chem Pert
Set type: genes differentially expressed after treatment with a drug or compound
Resource: https://clue.io/

Up-regulated or higher (63):
- ABCA5 (ATP binding cassette subfamily A member 5)
- ABCA6 (ATP binding cassette subfamily A member 6)
- ABHD6 (abhydrolase domain containing 6, acylglycerol lipase)
- ADAR (adenosine deaminase RNA specific)
- ADRA1A (adrenoceptor alpha 1A)
- AGL (amylo-alpha-1,6-glucosidase and 4-alpha-glucanotransferase)
- ALDH18A1 (aldehyde dehydrogenase 18 family member A1)
- ANXA2P1 (annexin A2 pseudogene 1)
- ANXA2P2 (annexin A2 pseudogene 2)
- APMAP (adipocyte plasma membrane associated protein)
- ARHGAP22 (Rho GTPase activating protein 22)
- ATG9A (autophagy related 9A)
- BBS4 (Bardet-Biedl syndrome 4)
- BNIP3 (BCL2 interacting protein 3)
- CASP1 (caspase 1)
- CCT8L2 (chaperonin containing TCP1 subunit 8 like 2)
- CCZ1 (CCZ1 vacuolar protein trafficking and biogenesis associated)
- CD207 (CD207 molecule)
- CDADC1 (cytidine and dCMP deaminase domain containing 1)
- CDC14B (cell division cycle 14B)
- CDC42EP1 (CDC42 effector protein 1)
- CDC45 (cell division cycle 45)
- CEMIP2 (cell migration inducing hyaluronidase 2)
- CIRBP (cold inducible RNA binding protein)
- CLBA1 (clathrin binding box of aftiphilin containing 1)
- COG7 (component of oligomeric golgi complex 7)
- COLGALT2 (collagen beta(1-O)galactosyltransferase 2)
- CREB3L1 (cAMP responsive element binding protein 3 like 1)
- CUL9 (cullin 9)
- DDX31 (DEAD-box helicase 31)
- DMAC2 (distal membrane arm assembly component 2)
- DOCK6 (dedicator of cytokinesis 6)
- DPT (dermatopontin)
- DUT (deoxyuridine triphosphatase)
- EFCAB11 (EF-hand calcium binding domain 11)
- EIF1AX (eukaryotic translation initiation factor 1A X-linked)
- ELL (elongation factor for RNA polymerase II)
- ENPP1 (ectonucleotide pyrophosphatase/phosphodiesterase 1)
- EPAS1 (endothelial PAS domain protein 1)
- EPB41L1 (erythrocyte membrane protein band 4.1 like 1)
- FCHO1 (FCH and mu domain containing endocytic adaptor 1)
- FRMPD1 (FERM and PDZ domain containing 1)
- GTF2H3 (general transcription factor IIH subunit 3)
- HLA-DRA (major histocompatibility complex, class II, DR alpha)
- HNRNPH2 (heterogeneous nuclear ribonucleoprotein H2)
- IL16 (interleukin 16)
- KAZALD1 (Kazal type serine peptidase inhibitor domain 1)
- LHCGR (luteinizing hormone/choriogonadotropin receptor)
- LILRA2 (leukocyte immunoglobulin like receptor A2)
- METRN (meteorin, glial cell differentiation regulator)
- MTCL1 (microtubule crosslinking factor 1)
- NRAS (NRAS proto-oncogene, GTPase)
- PHKA1 (phosphorylase kinase regulatory subunit alpha 1)
- PKP3 (plakophilin 3)
- POLE2 (DNA polymerase epsilon 2, accessory subunit)
- RAI14 (retinoic acid induced 14)
- REEP5 (receptor accessory protein 5)
- TCF4 (transcription factor 4)
- TICAM1 (TIR domain containing adaptor molecule 1)
- TMCO1 (transmembrane and coiled-coil domains 1)
- UBR5 (ubiquitin protein ligase E3 component n-recognin 5)
- ZSCAN18 (zinc finger and SCAN domain containing 18)
- ZSCAN2 (zinc finger and SCAN domain containing 2)

Down-regulated or lower (27):
- AAGAB (alpha and gamma adaptin binding protein)
- ADAMTS8 (ADAM metallopeptidase with thrombospondin type 1 motif 8)
- ADCY1 (adenylate cyclase 1)
- AKIRIN2-AS1
- ANGPT2 (angiopoietin 2)
- ATP6V1E1 (ATPase H+ transporting V1 subunit E1)
- BCR (BCR activator of RhoGEF and GTPase)
- CAPN10 (calpain 10)
- CARMIL1 (capping protein regulator and myosin 1 linker 1)
- CCL5 (C-C motif chemokine ligand 5)
- CD40 (CD40 molecule)
- COMT (catechol-O-methyltransferase)
- CYP1A2 (cytochrome P450 family 1 subfamily A member 2)
- DPYSL4 (dihydropyrimidinase like 4)
- DRD1 (dopamine receptor D1)
- DSP (desmoplakin)
- EHMT1 (euchromatic histone lysine methyltransferase 1)
- FGA (fibrinogen alpha chain)
- GATA3 (GATA binding protein 3)
- IFNGR1 (interferon gamma receptor 1)
- NPAS2 (neuronal PAS domain protein 2)
- NPRL3 (NPR3 like, GATOR1 complex subunit)
- PIP4K2C (phosphatidylinositol-5-phosphate 4-kinase type 2 gamma)
- SOS2 (SOS Ras/Rho guanine nucleotide exchange factor 2)
- SSTR3 (somatostatin receptor 3)
- TAF6 (TATA-box binding protein associated factor 6)
- ZNF821 (zinc finger protein 821)
